Gene list: L-701252
Species: Homo sapiens
Database: Enrichr library LINCS L1000 Chem Pert Consensus Sigs
Set type: genes differentially expressed after treatment with a drug or compound
Resource: https://maayanlab.cloud/sigcom-lincs/#/Download

Up-regulated or higher (248):
ACKR3 ADAM12 ADAMTS1 ADGRL2 ADIPOQ ADIRF AHCY ALDH1L1 ALPL ANO3 ANXA3 ARHGAP29 ARID5B ARMCX1 ARNT2 ASPM ASS1 ATP2B1 AUTS2 BACE2 BCL11A BICD1 BLNK BTBD3 BTK
C2CD2 CA12 CA2 CALR CAPZA2 CAST CCN1 CCNG2 CCT6A CD200 CD40 CDC20 CDCA4 CDK1 CDK5R1 CETP CHN1 CLU CNPY3 CNR1 COPS7A CPE CPS1 CST3 CTSC
CTSS CX3CL1 CXCL14 CYB561 CYB5R2 CYBA CYTL1 DCUN1D4 DDX21 DOK5 DPY19L4 DSE DUSP11 EED EFNB2 EGFL6 EHF EMP1 EMX2 ENPP2 ERGIC2 ESR1 ETV1 FEZ1 FEZ2
FGFR2 FMO4 FOXD1 FOXG1 FST FUCA1 GABRP GAP43 GAS1 GMDS GPM6A GRAMD2B GRIA2 GTPBP8 HBB HEBP2 HEXA HEY2 HLA-F HMGA2 HOXB2 HOXB6 HOXB7 HOXC10 HOXC6
HRH1 ID4 IFI27 IFI44 IFIT1 IFIT3 IFITM3 IFT57 IGFBP2 IGSF3 IL1R1 INA INPP5A ITPRID2 JAM2 KANK2 KCNJ2 KIAA0753 KIF14 KIF2C KIF3B KLF6 KLHL2 KLHL9 KLK5
KLK7 KRT7 L1CAM LMNA LMO4 LPAR3 LPL LSM5 MCTS1 MDFIC MELK MEOX2 MET MGLL MMP1 MS4A1 MSH2 MSMO1 MT1E MT1G MT1HL1 MT1M MT2A MUC1 MX1
NFAT5 NME1 NME4 NPR3 NPTX1 NR1H3 NUP85 OLFM1 OLFM4 OLFML3 PBK PCK1 PCNA PCOLCE PDE2A PGAM1 PLAGL1 PLCB4 PLIN1 POLD2 PPARG PPIH PREPL PROM1 PSMB8
PSMB9 PTPRZ1 PTX3 PXMP2 PYGB RAD51AP1 RASIP1 RASSF2 RBP4 RCN2 RELB RIOX2 RND3 RPS26 RUFY3 RXYLT1 SASH1 SCG2 SCGB2A1 SELENBP1 SELENOP SERPINB6 SERPING1 SHC1 SIAH2
SKAP2 SLC12A2 SLC1A3 SLC25A24 SLC2A10 SLC35A3 SLCO4A1 SLK SMAD1 SNAP25 SNRPB SNRPG SNX5 SORBS3 SRC ST6GALNAC5 STAP1 STAT6 STMN2 SUV39H1 TAGLN3 TAP1 TFF1 TIMP1 TIMP4
TLE4 TMEM14B TMEM47 TNFRSF10B TNFRSF11B TNFSF10 TP53 TP53I3 TPM4 TSPAN1 TXNDC9 UBE3C UGT2B15 UGT2B28 UPK1B VCAM1 VPS35 VPS72 VSNL1 VTCN1 VWA5A ZMAT3 ZNF185

Down-regulated or lower (250):
ABCC10, ABHD6, ABLIM1, ACTA2, ACTG2, ACTN1, AEBP1, AFF1, AFP, AGR2, AKAP8L, AKR1B10, ALAD, ALCAM, ALDH1A1, ALDH3A2, ALOX5, ALOX5AP, AQP3, ARG2, ASPN, ATP11B, ATP9B, BAG2, BAG3,
BAMBI, BEX1, BGN, C3, CALCA, CAPN3, CCL5, CD55, CD74, CDC42SE1, CDH1, CDH3, CDK18, CDKN1A, CEBPB, CES1, CFD, CHAC1, CHCHD7, CHP1, CHST11, CLEC2B, CLEC5A, CLGN, CNN1,
COCH, COL14A1, COPG1, CORO1A, CPA3, CRISP3, CRLF1, CSRP1, CST1, CX3CR1, CXCL1, CXCL8, DACH1, DDIT4, DEGS1, DGKZ, DIPK1A, DPYSL2, DSP, EDEM1, EDNRB, EIF5, EPB41L3, EPCAM, EPS8L2,
EXT1, FAIM, FAM117A, FAP, FBLN1, FBLN5, FBXW2, FCER1A, FCGR3B, FCN1, FGG, FHOD3, FKBP11, FLNA, FLRT2, FN1, FTH1, FYB1, G6PD, GABARAPL1, GASK1B, GATA2, GATA6, GCH1, GCLC,
GEM, GIMAP6, GNS, GPATCH8, GREM1, GSR, GZMA, HACD1, HAL, HBEGF, HLA-DPA1, HLA-DRA, HLA-DRB1, HP, HSPA8, HSPB8, HSPG2, IL7R, IPO13, IRS2, ITGAE, ITGAM, ITPK1, JARID2, JMJD6,
KCNJ16, KCTD3, KIAA0930, LAPTM4B, LBH, LCK, LCN2, LCP1, LDB3, LEF1, LGALS2, LPAR6, LTBP3, MAF, MAGED1, MBOAT7, MDK, MGP, MICAL2, MLPH, MTUS1, MYH11, MYH9, MYRIP, NAMPT,
NDRG1, NDST1, NELL2, NMRK1, NUAK1, NXN, OAT, OGT, OPN3, PAEP, PAK1, PDE4D, PDLIM3, PEG10, PGGHG, PHLDA2, PI3, PIK3CB, PLAT, PLEKHB1, PLK2, PLN, PLSCR3, PLXNC1, PNMA1,
PRKAR2B, PRKCH, PRTN3, PTK2, PTP4A2, PTP4A3, R3HDM2, RAB4A, RAP2B, RBP1, RCAN2, RCBTB2, RGCC, RGS10, RGS5, RNF128, RNF44, RTN3, RXRA, S100A4, S100A8, S100A9, SEMA3C, SEMA4D, SERINC5,
SFRP4, SHB, SHTN1, SLC12A8, SLC26A2, SLC2A3, SLC75A1, SLC7A1, SLC7A5, SMCO4, SNCA, SORD, SORL1, SPARC, SPINK1, SPINT1, SPINT2, SPOCK1, SPTSSA, STEAP1, SUCO, SULF1, SUSD4, SVIL, TAGLN,
TARP, TAX1BP3, TBC1D31, TBC1D4, TCEAL2, TGFA, TGM2, THAP11, THBS1, TIAM1, TIMM9, TIMP3, TMC6, TNFRSF21, TNNT1, TPK1, TPSAB1, TPSB2, TRIB2, TYMP, UBE2J1, UFM1, VCAN, VNN1, ZEB2
